Gene list: theobromine-3334
Species: Homo sapiens
Database: Harmonizome dataset CMAP Signatures of Differentially Expressed Genes for Small Molecules
Set type: small molecule perturbation
Association: gene-small molecule associations by differential expression of gene following small molecule perturbation
Measurement: gene expression by microarray

Increased expression (99):
- ACADS (acyl-CoA dehydrogenase short chain)
- ADRA1B (adrenoceptor alpha 1B)
- AKT2 (AKT serine/threonine kinase 2)
- APOBEC3C (apolipoprotein B mRNA editing enzyme catalytic subunit 3C)
- ARPIN (actin related protein 2/3 complex inhibitor)
- ARR3 (arrestin 3)
- ASAP3 (ArfGAP with SH3 domain, ankyrin repeat and PH domain 3)
- BCL2L11 (BCL2 like 11)
- BLTP3B (bridge-like lipid transfer protein family member 3B)
- C1QTNF1 (C1q and TNF related 1)
- CAMSAP1 (calmodulin regulated spectrin associated protein 1)
- CASP4 (caspase 4)
- CD1A (CD1a molecule)
- CD200 (CD200 molecule)
- CHRNA3 (cholinergic receptor nicotinic alpha 3 subunit)
- CHST3 (carbohydrate sulfotransferase 3)
- CLSTN3 (calsyntenin 3)
- COL1A1 (collagen type I alpha 1 chain)
- CORT (cortistatin)
- CSF1R (colony stimulating factor 1 receptor)
- CTIF (cap binding complex dependent translation initiation factor)
- DEAF1 (DEAF1 transcription factor)
- DSC2 (desmocollin 2)
- EGF (epidermal growth factor)
- EGR3 (early growth response 3)
- EHMT1 (euchromatic histone lysine methyltransferase 1)
- FABP3 (fatty acid binding protein 3)
- FAM30A (family with sequence similarity 30 member A)
- FCMR (Fc mu receptor)
- FGF4 (fibroblast growth factor 4)
- FOXG1 (forkhead box G1)
- G3BP1 (G3BP stress granule assembly factor 1)
- GBP1 (guanylate binding protein 1)
- GNL3L (G protein nucleolar 3 like)
- GRM1 (glutamate metabotropic receptor 1)
- H6PD (hexose-6-phosphate dehydrogenase/glucose 1-dehydrogenase)
- HBEGF (heparin binding EGF like growth factor)
- HECW1 (HECT, C2 and WW domain containing E3 ubiquitin protein ligase 1)
- HEG1 (heart development protein with EGF like domains 1)
- ICA1 (islet cell autoantigen 1)
- IGFBP5 (insulin like growth factor binding protein 5)
- IQGAP2 (IQ motif containing GTPase activating protein 2)
- ITGB3 (integrin subunit beta 3)
- ITPR2 (inositol 1,4,5-trisphosphate receptor type 2)
- KCNS1 (potassium voltage-gated channel modifier subfamily S member 1)
- KDM8 (lysine demethylase 8 (putative))
- KHDRBS1 (KH RNA binding domain containing, signal transduction associated 1)
- LRP12 (LDL receptor related protein 12)
- MARK2 (microtubule affinity regulating kinase 2)
- MCAM (melanoma cell adhesion molecule)
- MEF2D (myocyte enhancer factor 2D)
- MMP17 (matrix metallopeptidase 17)
- MUC3B (mucin 3B, cell surface associated)
- MYBL1 (MYB proto-oncogene like 1)
- NAA80 (N-alpha-acetyltransferase 80, NatH catalytic subunit)
- NALF1 (NALCN channel auxiliary factor 1)
- NKX2-5 (NK2 homeobox 5)
- NME5 (NME/NM23 family member 5)
- OR2F1 (olfactory receptor family 2 subfamily F member 1)
- OTOR (otoraplin)
- PADI3 (peptidyl arginine deiminase 3)
- PCDH17 (protocadherin 17)
- PCDHGA8 (protocadherin gamma subfamily A, 8)
- PER1 (period circadian regulator 1)
- PHC3 (polyhomeotic homolog 3)
- PLAAT2 (phospholipase A and acyltransferase 2)
- PLSCR4 (phospholipid scramblase 4)
- PODNL1 (podocan like 1)
- PRKCI (protein kinase C iota)
- PSG5 (pregnancy specific beta-1-glycoprotein 5)
- RAB40C (RAB40C, member RAS oncogene family)
- RFPL1S (RFPL1 antisense RNA 1)
- RGS2 (regulator of G protein signaling 2)
- RIMS3 (regulating synaptic membrane exocytosis 3)
- RND1 (Rho family GTPase 1)
- RNF125 (ring finger protein 125)
- SAYSD1 (SAYSVFN motif domain containing 1)
- SCARA3 (scavenger receptor class A member 3)
- SGCB (sarcoglycan beta)
- SH2D3A (SH2 domain containing 3A)
- SIPA1 (signal-induced proliferation-associated 1)
- SLC1A2 (solute carrier family 1 member 2)
- SLC24A3 (solute carrier family 24 member 3)
- SOCS7 (suppressor of cytokine signaling 7)
- SOX3 (SRY-box transcription factor 3)
- SPPL2B (signal peptide peptidase like 2B)
- TAOK2 (TAO kinase 2)
- TBC1D8 (TBC1 domain family member 8)
- TCF3 (transcription factor 3)
- TCF7L1 (transcription factor 7 like 1)
- TGM2 (transglutaminase 2)
- TMEM63A (transmembrane protein 63A)
- TMPRSS3 (transmembrane serine protease 3)
- TRIM36 (tripartite motif containing 36)
- TRO (trophinin)
- USP46 (ubiquitin specific peptidase 46)
- VIM (vimentin)
- ZNF350 (zinc finger protein 350)
- ZNF589 (zinc finger protein 589)

Decreased expression (94):
- ACTL8 (actin like 8)
- AFF4 (ALF transcription elongation factor 4)
- ALG12 (ALG12 alpha-1,6-mannosyltransferase)
- ANP32A-IT1 (ANP32A intronic transcript 1)
- AP1G2 (adaptor related protein complex 1 subunit gamma 2)
- ARMCX2 (armadillo repeat containing X-linked 2)
- B3GNT2 (UDP-GlcNAc:betaGal beta-1,3-N-acetylglucosaminyltransferase 2)
- BAHCC1 (BAH domain and coiled-coil containing 1)
- CACNA2D2 (calcium voltage-gated channel auxiliary subunit alpha2delta 2)
- CBL (Cbl proto-oncogene)
- CBX8 (chromobox 8)
- CCNO (cyclin O)
- CD83 (CD83 molecule)
- CDK18 (cyclin dependent kinase 18)
- CENPO (centromere protein O)
- CSTA (cystatin A)
- CYP17A1 (cytochrome P450 family 17 subfamily A member 1)
- CYP26A1 (cytochrome P450 family 26 subfamily A member 1)
- CYP4B1 (cytochrome P450 family 4 subfamily B member 1)
- CYP4F12 (cytochrome P450 family 4 subfamily F member 12)
- DAPP1 (dual adaptor of phosphotyrosine and 3-phosphoinositides 1)
- DGKD (diacylglycerol kinase delta)
- DYSF (dysferlin)
- EFNA1 (ephrin A1)
- ENTPD7 (ectonucleoside triphosphate diphosphohydrolase 7)
- FGL1 (fibrinogen like 1)
- FILIP1L (filamin A interacting protein 1 like)
- FKBP5 (FKBP prolyl isomerase 5)
- FMO4 (flavin containing dimethylaniline monoxygenase 4)
- GAMT (guanidinoacetate N-methyltransferase)
- GDAP1 (ganglioside induced differentiation associated protein 1)
- GLB1L (galactosidase beta 1 like)
- GNB1L (G protein subunit beta 1 like)
- GNG13 (G protein subunit gamma 13)
- GNG3 (G protein subunit gamma 3)
- GRAMD4 (GRAM domain containing 4)
- GSTM2 (glutathione S-transferase mu 2)
- H1-0 (H1.0 linker histone)
- H2AC14 (H2A clustered histone 14)
- H4C6 (H4 clustered histone 6)
- HCAR3 (hydroxycarboxylic acid receptor 3)
- HDAC7 (histone deacetylase 7)
- HPN (hepsin)
- HYI (hydroxypyruvate isomerase (putative))
- ID1 (inhibitor of DNA binding 1)
- IL22 (interleukin 22)
- INO80D (INO80 complex subunit D)
- KANSL1L (KAT8 regulatory NSL complex subunit 1 like)
- KCNK12 (potassium two pore domain channel subfamily K member 12)
- KIAA0319L (KIAA0319 like)
- KYAT1 (kynurenine aminotransferase 1)
- LRP2 (LDL receptor related protein 2)
- LY6D (lymphocyte antigen 6 family member D)
- MAGEA6 (MAGE family member A6)
- MB (myoglobin)
- MRM1 (mitochondrial rRNA methyltransferase 1)
- MXD3 (MAX dimerization protein 3)
- MYO1E (myosin IE)
- MYO1F (myosin IF)
- MYOZ3 (myozenin 3)
- NECTIN2 (nectin cell adhesion molecule 2)
- NPM3 (nucleophosmin/nucleoplasmin 3)
- OPA3 (outer mitochondrial membrane lipid metabolism regulator OPA3)
- PCDHB8 (protocadherin beta 8)
- PITPNM1 (phosphatidylinositol transfer protein membrane associated 1)
- PLA2G4C (phospholipase A2 group IVC)
- PRR14L (proline rich 14 like)
- RETSAT (retinol saturase)
- RPAIN (RPA interacting protein)
- RPL13P5 (ribosomal protein L13 pseudogene 5)
- RRAGB (Ras related GTP binding B)
- RUNDC3B (RUN domain containing 3B)
- S100A9 (S100 calcium binding protein A9)
- SCAI (suppressor of cancer cell invasion)
- SH3TC1 (SH3 domain and tetratricopeptide repeats 1)
- SKIL (SKI like proto-oncogene)
- SPTBN2 (spectrin beta, non-erythrocytic 2)
- SREK1IP1 (SREK1 interacting protein 1)
- STON1 (stonin 1)
- TH (tyrosine hydroxylase)
- THRB (thyroid hormone receptor beta)
- TMEM53 (transmembrane protein 53)
- TNFRSF11A (TNF receptor superfamily member 11a)
- TRAIP (TRAF interacting protein)
- TRAPPC14 (trafficking protein particle complex subunit 14)
- TRIM5 (tripartite motif containing 5)
- TSGA10 (testis specific 10)
- UPP1 (uridine phosphorylase 1)
- USB1 (U6 snRNA biogenesis phosphodiesterase 1)
- USP19 (ubiquitin specific peptidase 19)
- ZBTB44 (zinc finger and BTB domain containing 44)
- ZBTB6 (zinc finger and BTB domain containing 6)
- ZNF358 (zinc finger protein 358)
- ZSCAN26 (zinc finger and SCAN domain containing 26)
